# LJP006 HME1 24H-palbociclib-0.12

Organism: Homo sapiens
Source: Enrichr library LINCS L1000 Chem Pert
Set type: genes differentially expressed after treatment with a drug or compound
Resource: https://clue.io/

Up-regulated or higher (62):
WIPI1, IVNS1ABP, LGALS3, HOOK2, HSPB8, LBH, DST, QPCT, GLRX, GAS6, S100A10, TIMP3, KLHL24, CD24, TPSAB1, S100A11, INHBA, PLAU, BHLHE41, PPIC, PGGHG, KRT6A, CPA3, KYNU, LCN2,
SLC2A3, CCND1, COL5A2, PDCD4, FUT8, ALDH1A1, KRT5, IFITM2, GOLGA8B, PLS3, CXCL8, LIPA, INPP4B, CTSC, CXCR4, G0S2, SLC67A1, DNAJB9, AMIGO2, MYOF, TRIM22, GOLGA8A, ZBED2, CPD, LYZ,
IL1B, STC1, RBP4, PLIN1, ARMCX2, ALDH2, CITED2, CCN1, PMEPA1, BNIP3L, DARS1, IFITM1

Down-regulated or lower (90):
ANP32B, ASPM, ATAD2, AURKA, AURKB, BIRC5, BUB1B, CCNA2, CCNB1, CCNB2, CCNF, CDCA3, CDCA8, CDK1, CDKN3, CENPA, CENPE, CENPF, CENPN, CENPU, CEP55, DEPDC1, DHFR, DLGAP5, ESPL1,
FANCI, FEN1, FOXM1, FZD10, GINS1, GTSE1, H2AX, H2AZ2, H4C3, HMGB2, HMMR, HSPA8, ID1, KIF11, KIF14, KIF15, KIF18B, KIF20A, KIF23, KIF4A, KPNA2, LBR, LIG1, LMNB1, MAD2L1,
MAGEA3, MAGEA6, MELK, MKI67, MYBL1, NCAPD2, NCAPG, NCAPG2, NDC80, NEIL3, NEK2, NUSAP1, PBK, PCLAF, PLK1, PRC1, PTMA, PTTG1, PWP1, RACGAP1, RAD51AP1, RAD51C, RCC1, RRM2, SHCBP1,
SMC4, SORL1, SPC25, STMN1, TACC3, TMEM97, TMPO, TOP2A, TPX2, TRMT5, TROAP, UBE2C, UBE2S, YKT6, ZWINT
